SDSL
Homo sapiens, Harmonizome dataset LINCS L1000 CMAP CRISPR Knockout Consensus Signatures

serine dehydratase-like.  (NCBI Entrez Gene Database, 113675)

Link: https://ncbi.nlm.nih.gov/gene/113675
Set type: gene perturbation
Association: gene-gene associations by differential expression of gene A following perturbation of gene B
Measurement: gene expression by L1000 assay

Increased expression (249):
RPS4Y1, KDM5D, FGFR3, MAGEA3, SIRT3, GATM, SRGN, EIF1AY, TCN1, WNT5A, ADI1, LTF, HOXB7, MOXD1, TMEM14A, SRC, NR2F1, HOXB2, PRKCA, CA2, CETN2, LEF1, HPGD, CHPT1, KRT5,
SERPINA1, NUSAP1, IKBKE, SUB1, GPATCH8, PI3, S100A2, SLC47A1, MDK, SERPINB9, KRT13, VCAM1, CSTA, UPK1B, ECI2, S100A9, ALOX5, DEFB1, AQP3, PSCA, CHI3L1, KRT6A, PPP1R3C, SERPINB5, SERPINE2,
LY6D, CLDN10, FGB, ADM, KRT17, HOXB6, AKR7A3, SPRR1B, ADAM28, SERPINB3, HS2ST1, PTCH1, AKR1B10, HP, MRC2, TM4SF4, S100A7, C1RL, S100A8, CRNN, PSMD10, AKR7A2, MMP12, AGT, KYNU,
SPRR1A, PRKD3, SERPINA5, CA12, RGS1, MCOLN1, PLCB1, UGT2B28, PFKL, KRT1, LYZ, SPRR3, C1S, SPRR2B, SORL1, ITIH2, CXCL8, TLCD3A, CRISP3, ITK, FOXD1, C1R, CDCA4, ANXA10, CASP8,
TMEM45A, HEY1, BBOX1, BBOF1, BTG3, PRKCQ, FBN2, NID1, PRAME, KRT15, IL2RB, KRT6B, GZMH, SPON1, COL7A1, EYA2, PRF1, DDX3Y, SIPA1L1, HLA-DRA, LTBP1, PLBD1, QPCT, TLK1, AMDHD2,
CADM1, MARCKSL1, NCOA1, SPINK5, MAGEA1, VBP1, FOXF1, TMPRSS11D, KAT2B, CP, ABCC3, COL4A6, COPS7A, FEZ1, LCP1, CD3E, BMI1, SDC1, HMGCS2, MEIS2, MFAP3L, CD3D, HLA-DPA1, GATA2, GZMB,
ZNF185, NHERF1, LRBA, HLA-DRB1, COMMD3, FOXC1, CBR4, FAM193B, TOB1, CD2, CH25H, SORD, ALDH3A1, GYPC, MAGEB2, KRT16, TBX2, MAL, LOXL1, HAT1, SLPI, MUC5B, ACADM, TRIB2, MAGEA12,
ALDOB, ZDHHC17, TRIM29, CXCL5, CHN1, SDC3, RHCG, TNKS, CYP3A5, VAMP4, SDC2, BAALC, ETFB, SIK1, CHST2, FOXF2, FBLN1, MAP2K6, SLC26A2, COL6A1, NBAS, PAMR1, CPS1, ID3, ELF3,
ADCY3, LAIR2, CPA3, TCF21, GRWD1, NTRK2, SLC6A8, COL4A5, CYP2C9, KLRB1, TUBB2A, CD74, DDB2, JCHAIN, AKR1C3, GZMA, NTS, ALG6, FZD6, COPZ2, CDKN2C, VAMP5, DHRS3, RPA3, TTC3,
APOH, BIRC5, PDZK1, COL6A2, RRM2, NPAS2, DCXR, CEL, METRN, CYP4F3, ABHD3, UBL4A, DSP, FGA, TRH, SERPINB4, S100P, BMERB1, RAB40B, PERP, RGCC, SERPINB1, CYBA, IER3IP1

Decreased expression (250):
XIC, NEFH, ARHGAP29, PLAAT3, LSM5, ADGRF5, AMOTL2, FIS1, SMC1A, MEF2C, NFKBIE, NKX2-1, RTN2, AZGP1, CCND2, PLK2, AREG, SPINT2, CRABP1, LIMCH1, CPE, WASL, IFI27, LAT2, ARMCX1,
HSPB8, GATA6, PARM1, FILIP1L, PCNA, DCLK1, HSPA6, TCEAL2, HMGCS1, CLDN3, CELF2, ADIRF, PPP1R13B, SLC38A1, CEACAM6, DDR2, ANXA3, IER5, KIF1A, SCGB2A2, EPCAM, TFPI2, TENT5A, RNASE1, EFNB2,
NBEA, CTBP2, RGS16, SLC7A5, MAOA, KLK5, COMP, LMO3, PRR7, STS, RASSF2, ZNF165, RIN2, PLS3, STX3, ATP8A1, SCGB1D2, PUDP, PLCB4, ENPP1, CMAHP, CKM, ARHGAP44, PKP2, CRYAB,
MGP, ERBB4, EXT1, GOLGA8H, OGN, TCTA, LDB3, ZNF91, CHN2, RGS5, S100A6, CHRDL1, TSHR, ISG15, APOD, PSMA7, DACH1, SAMD4A, ARG2, CES1, FRMD4B, TNNT1, FHL1, RBM47, CD36,
TSC22D2, MUC2, KCNAB1, TG, NRXN3, OPN3, ACTA1, DDAH1, DCX, TAC1, MFAP5, CDKN1A, GNAS, MTUS1, CLDN4, CCNA2, GNA11, SNAP25, CAB39, SLC26A3, PDGFRL, KRT20, ABCA8, HSPA1A, AOC1,
ABHD6, NFIB, SYT1, VEGFA, MOBP, RAP1GAP2, SOX4, CCNG2, CAVIN2, ACKR3, DNM1L, NEDD9, TRIB3, CA4, DDX10, CRK, ADAMTS5, CALCRL, CDH1, STMN2, CPM, EREG, KLHL41, KLF4, MBL2,
TNNC2, GARS1, MX1, EGFL6, SLC38A2, CYRIA, HSPH1, PRSS8, TTN, SLC12A2, MOG, MMP3, HOXD1, KDM6A, H1-2, PTGIS, STK26, SFRP4, MECOM, TARS1, CDC20, TCF7L1, RBPJ, CUX2, ASPN,
ARL6IP5, SIKE1, SMURF2, TBC1D9, THBS4, INSM1, FNBP1, IFIT1, MTARC1, HMOX1, CDV3, MYOZ2, CLSTN2, PCSK2, ZFPM2, MAP4K4, ADGRL4, TIE1, CD320, PPP2R5E, SPARCL1, H2BC5, FLRT3, EFHD1, HIRA,
LPCAT1, THBS1, AKR1B1, CLDN7, SNAP91, PLN, GNA14, MYH3, CAV1, MAP2K1, BASP1, RERGL, SH3GL2, TOX3, DIO1, LDLR, PRUNE2, DYSF, RAD23B, WARS1, OLFML2A, BMP7, ITGA7, GULP1, HSPA5,
TNMD, COL10A1, SYBU, BEX1, TIMP1, ARMCX2, MAP7D1, SFTPB, LDOC1, LAMP3, AGR2, CHAC1, PLXNA2, NUDT9, TGFB2, GREB1, BMP2, PON3, NUAK1, SEMA6A, F2RL1, MT1E, EPAS1, GPRC5B, KLHL24
